# TCF7L2

Organism: Homo sapiens
Source: Harmonizome dataset CM4AI KOLF21J CRISPRi Gene Perturbation Atlas
Set type: gene perturbation
Association: gene-gene perturbation associations by differential expression of gene A following perturbation of gene B
Measurement: gene expression by RNA-seq

transcription factor 7-like 2 (T-cell specific, HMG-box). This gene encodes a high mobility group (HMG) box-containing transcription factor that plays a key role in the Wnt signaling pathway. The protein has been implicated in blood glucose homeostasis. Genetic variants of this gene are associated with increased risk of type 2 diabetes. Several transcript variants encoding multiple different isoforms have been found for this gene.[provided by RefSeq, Oct 2010] (NCBI Entrez Gene Database, 6934)

Increased expression (227):
VEGFD, FOXJ1, CXorf65, LOC124900192, XKR6, PLN, NUGGC, PDYN, MYPN, SP6, FAM209A, SLC51B, MSGN1, PADI4, KCNF1, NT5C1B, ZNF703, NTRK1, PRSS54, H3-7, NPR3, TENT5D, CFAP206, THEMIS, ABCA13,
CTSF, IL5RA, NRAP, GJA9, COL20A1, EQTN, TMPRSS11D, TCHH, SOX18, UPK3A, NXPH3, IGFL2, MS4A4E, ATOH7, NPPC, GSTM5, WNT8B, ABCA4, TBC1D5, B3GNT3, PTGS1, GALR3, SLC2A2, ITIH6, COPZ2,
GMNC, CLEC5A, DET1, ASB12, RSPO3, NRROS, GABRA6, TNFSF10, OTUD6A, TNFRSF9, CIZ1, PIGR, NXPE1, TLE7, SQOR, GIPC3, ZNF726, VN1R1, SPI1, OR2T8, SPATA31C1, TMPRSS6, HTD2, FAM237B, FLACC1,
OR9H1, LINC02268, LRRC8C-DT, IRF2-DT, C17orf113, SRARP, CD8B2, C20orf204, CPHXL, OR52E5, SYT15, DTHD1, PCDHA8, PCDHA7, FOXD1, GTF3C3, RS1, DNAI2, OR2A25, TAS2R31, NXPE2, PSAPL1, FCER2, CCDC42, WNT9B,
IL1RN, VCX3B, CACNG2, PRR4, PRR11, CFAP45, CENPA, CYP26C1, SLC7A4, CALHM1, HMGCS2, TMEM207, NPFFR1, EPS15L1, C16orf78, PAGE4, PSKH2, WFDC6, KAZALD1, CDHR4, NUTM2F, ANKRD33, TRIM24, OR3A1, NACA2,
DNAJB13, IGFBP1, CPSF4L, SNX30, PCDHGA2, AKR7A3, GPR150, KCNA5, CXorf49C, CLEC18B, CXorf58, CCDC70, SMPD4, OR5B2, AMMECR1, OR14J1, ISL2, KLK12, ITGAD, ASTL, IGSF9, AMN, ACSBG2, SIGLEC16, DRC7,
ABCA6, C5orf46, LEP, ASCL3, NLRP6, POPDC2, ANXA1, MMEL1, TMPRSS13, NPC1L1, AMPD1, A1CF, SPAG6, FOLH1, CYP4B1, NR2F2, OR5A1, NFE2, ACADL, CD34, ALLC, C10orf90, ADGRF5, SLC8A3, RHAG,
CLPSL1, GCM1, OR14A16, SLC13A5, CMKLR1, PM20D1, DMRT1, ERN2, ST6GAL1, PXMP4, SLC22A15, NPM3, ALDOA, LETM1, LUZP1, C14orf93, MRPS18C, SPATA13, LOXL4, GRB10, GNB4, PRR3, ELMO2, CDK15, PACC1,
EMP1, TET3, F11R, NKAP, ART5, COMMD10, UBE2S, DDRGK1, GOLM1, JDP2, AP3B2, PCBP4, RASIP1, NBPF12, EIF2B3, TSLIG3B, GLB1L2, BCL2L10, DGKH, OAT, TMEM255B, AACS, TRPM7, GPR18, RBMS2,
BCL2L1, KLHL7

Decreased expression (112):
MAT1A, RAB3A, TMEM9B, SEMA3G, CYB561D1, OVOL1, H3C4, SYNDIG1L, SLC47A2, OPN3, DYNC1LI1, FICD, RPS21, MYD88, PLIN3, EPN3, PSMB3, ALG10, MLLT11, RALB, CFTR, ANKDD1B, ALS2CL, TCF7L2, SLC25A4,
NRTN, CWF19L2, CDC25B, OAS3, TAF10, WDR64, DUSP10, ARHGDIG, NUDT18, FAM216B, CIROZ, PDE6A, PTPRB, CALML4, LCN10, OR2A42, YTHDF1, ATG9B, TACR2, SULT1A2, CYP26A1, MPL, ACSS1, KLF9, F2RL2,
RUMY3, GRIN3B, CCDC194, TMSB15C, SEL1L2, MSMP, SLA2, CLCF1, AHNAK2, PRAM1, SP100, PTGDS, CFAP157, CHRNB4, EDEM3, PDXK, PATZ1, LHFPL6, ATP6V1F, EIF4EBP1, CIRBP, LRRC9, ABCG8, ENTPD2, HYCC1,
IGFBP2, SLC16A13, RINL, ICMT, NETO1, TMEM178B, STX6, CKS1B, GUSB, DDX1, RIOK1, PIGC, PPP2CA, SIVA1, SYCE2, OSBP, DMAC2, PKNOX2, GOLGA3, EID3, RLN2, POMK, C3orf52, SLC25A25, SHISA4,
NDC80, KCND2, CDH1, BLOC1S3, RPL34, OPN1SW, GTF2IRD2, ARFIP2, SWT1, ARMCX1, SOX4, SUPT5H
